TNFa
Homo sapiens, PROGENy, top 500 responsive genes

Method: consensus signature learned from many pathway perturbation experiments; genes are ordered by significance

Genes that rise when the pathway is active (398):
- CSF2: weight 8.36
- CXCL5: weight 10.08
- NFKBIE: weight 10.36
- TNFAIP3: weight 35.40
- EFNA1 (ephrin A1): weight 18.63
- IFNAR2: weight 7.58
- ICAM1: weight 22.04
- CXCL8: weight 45.44
- RELB: weight 9.26
- LTB: weight 4.83
- IL32: weight 15.96
- TLR2: weight 7.04
- TNFAIP2: weight 12.21
- NFKBIA: weight 12.57
- BCL2A1: weight 17.23
- INHBA: weight 15.56
- IL36G: weight 13.43
- SERPINA3: weight 11.41
- PLAU: weight 11.49
- CCL20: weight 38.39
- SLC2A6: weight 10.25
- MRGPRX3: weight 10.79
- NINJ1: weight 8.56
- CXCL3: weight 23.76
- BIRC3: weight 13.58
- IFNGR2: weight 7.38
- TCIM: weight 8.47
- BID: weight 5.60
- CSF3: weight 6.34
- NFKB1: weight 9.35
- CXCL2: weight 8.95
- DRAM1: weight 10.76
- PPP4R4: weight 3.33
- CD83: weight 11.00
- IKBKE: weight 3.77
- CLDN1: weight 9.09
- C1QTNF1: weight 5.76
- IRF1 (interferon regulatory factor 1): weight 15.65
- NKX3-1: weight 2.87
- TRIM47 (tripartite motif containing 47): weight 5.24
- CXCL6: weight 10.52
- TNIP1: weight 6.43
- MMP12: weight 6.48
- BMP2: weight 8.58
- CFB: weight 7.43
- CCL2: weight 19.85
- TICAM1: weight 3.46
- CTHRC1: weight 9.46
- IL6: weight 19.70
- NFKB2: weight 5.00
- SOD2: weight 13.62
- MMP9: weight 12.59
- RHCG: weight 3.10
- TIFA: weight 6.05
- MMP10: weight 8.35
- TAPBP: weight 3.98
- IGFL1: weight 8.95
- B4GALT1: weight 2.75
- DTX2: weight 2.93
- TNIP2: weight 3.39
- PTX3: weight 21.50
- CYLD: weight 2.88
- EDN1: weight 7.59
- TMEM217: weight 4.04
- RIPK2: weight 5.57
- SDC4: weight 8.12
- USP43: weight 3.45
- RND1: weight 4.68
- BDKRB1: weight 4.92
- BIRC2: weight 4.67
- CTSS: weight 6.40
- MMP13: weight 7.11
- ETS1: weight 4.59
- APBA3: weight 2.18
- TYMP: weight 4.02
- NECAP2: weight 2.73
- C11orf96: weight 4.77
- ANKLE2: weight 2.37
- WTAP: weight 3.22
- TRAF1: weight 9.40
- SQOR: weight 5.96
- UBE2Z: weight 2.25
- CXCL1 (C-X-C motif chemokine ligand 1): weight 20.43
- KRT6B: weight 4.42
- CLUHP3: weight 1.95
- CFLAR: weight 3.73
- SRGN: weight 3.95
- GPR176: weight 3.01
- C3: weight 9.90
- TNFAIP1: weight 2.78
- SLC41A2: weight 5.36
- PDPN: weight 2.35
- IL1RN (interleukin 1 receptor antagonist): weight 4.75
- AKR1B1: weight 6.60
- GSAP: weight 4.87
- UXS1 (UDP-glucuronate decarboxylase 1): weight 4.23
- RHBDL2: weight 3.68
- NFKBIB: weight 2.09
- IL15: weight 5.51
- STAT5A: weight 3.63
- SQSTM1: weight 3.65
- IRAK2: weight 4.61
- TYK2: weight 2.36
- IFNGR1: weight 4.15
- VCAM1: weight 6.39
- CD82: weight 4.53
- OLR1: weight 7.47
- SUSD6: weight 5.82
- SLC12A7: weight 4.07
- BMAL2: weight 3.76
- CREB3: weight 2.59
- CD47: weight 2.58
- TNFAIP8: weight 4.92
- BPGM (bisphosphoglycerate mutase): weight 5.52
- MAP3K8: weight 6.43
- TNF (tumor necrosis factor): weight 15.32
- EHD1: weight 4.98
- HLA-F: weight 3.47
- VNN1: weight 3.40
- CANT1: weight 2.71
- GBP3: weight 7.67
- IRGQ: weight 1.62
- IL1R2: weight 5.66
- TNC: weight 3.78
- ANKRD33B: weight 4.41
- MSC: weight 5.13
- IL13RA2: weight 5.09
- PANX1: weight 3.60
- KYNU: weight 5.50
- TPST1: weight 3.29
- GCH1: weight 11.30
- JUNB: weight 6.83
- TAP1 (transporter 1, ATP binding cassette subfamily B member): weight 7.70
- PARP12: weight 5.81
- DAXX: weight 1.94
- PLA2G4C: weight 2.35
- GATA6: weight 2.86
- STAP2: weight 2.94
- S100A7: weight 4.55
- TNFRSF9: weight 5.17
- LIF: weight 8.16
- ICOSLG: weight 2.25
- SERPINB4: weight 4.33
- N4BP1: weight 2.60
- TNFSF15: weight 4.94
- CSF1: weight 3.52
- PSMB9 (proteasome 20S subunit beta 9): weight 7.51
- EFNB1: weight 1.63
- SELE: weight 4.00
- SLC25A37: weight 2.58
- FGF5: weight 3.06
- SLC8B1: weight 1.57
- CHST2: weight 3.00
- SLC28A3: weight 1.89
- NIPAL4: weight 3.05
- BTN2A2: weight 1.75
- AMPD3: weight 5.15
- RARRES1: weight 6.66
- TMEM51: weight 3.28
- PDGFB: weight 2.62
- NOCT (nocturnin): weight 3.93
- LAYN: weight 1.67
- CD70 (CD70 molecule): weight 2.76
- SELENOM: weight 5.87
- C10orf55: weight 1.90
- TRAF3: weight 2.59
- KMO: weight 3.40
- RCAN1: weight 3.25
- B2M: weight 2.62
- SYNGR3: weight 3.55
- SLC31A2: weight 3.77
- IL17C: weight 1.53
- DUSP16: weight 2.54
- TNFRSF11B: weight 6.55
- SLC7A2: weight 2.93
- ERAP1: weight 1.96
- CEBPD: weight 4.64
- TP53BP2: weight 2.43
- IL6ST: weight 2.48
- S100A3: weight 3.68
- ELOVL7: weight 7.23
- MMP3: weight 4.22
- COXFA4L3 (cytochrome c oxidase associated subunit FA4L3): weight 20.27
- TMEM52B: weight 2.37
- RNF207: weight 0.90
- IL1B: weight 16.60
- TMEM132A: weight 1.33
- IL7R: weight 7.10
- DAPP1: weight 2.47
- TNFAIP6: weight 16.23
- LRRC49: weight 2.42
- CHMP4B: weight 1.96
- BTN2A1: weight 1.45
- IRF2: weight 3.53
- CNTNAP1: weight 2.93
- PRDM1: weight 3.78
- HLA-G: weight 2.98
- IRAK3: weight 1.66
- IL1A: weight 5.71
- MYO10: weight 2.89
- RFX5: weight 2.62
- C3orf52 (chromosome 3 open reading frame 52): weight 2.50
- S100A12: weight 3.15
- RIPOR1: weight 1.44
- KLF9: weight 2.15
- PIK3CD: weight 1.83
- PPARD (peroxisome proliferator activated receptor delta): weight 1.67
- PTGFR: weight 2.22
- OPTN: weight 4.17
- INAVA: weight 4.07
- NEDD9: weight 3.62
- GPR68: weight 1.74
- CLIC4: weight 3.42
- NFKBIZ (NFKB inhibitor zeta): weight 11.35
- COL27A1: weight 1.76
- SDCBP: weight 2.75
- NOD2: weight 2.27
- MAST4: weight 2.13
- MREG: weight 3.03
- FUT2: weight 1.35
- PSME1: weight 3.80
- BDKRB2: weight 2.26
- MYOCD: weight 3.21
- PDCD5: weight 2.23
- ZNF697: weight 2.63
- HMGN2P46: weight 4.39
- GORAB: weight 2.82
- STYK1: weight 1.93
- LHFPL6: weight 2.23
- PPP1R15A (protein phosphatase 1 regulatory subunit 15A): weight 5.68
- RHBDF2: weight 2.81
- RBMS1: weight 2.31
- QPCT: weight 3.67
- CCDC9B: weight 2.98
- RELA (RELA proto-oncogene, NF-kB subunit): weight 1.58
- TRAF2: weight 1.37
- ZXDA: weight 2.09
- IL18R1: weight 2.91
- RNF19B (ring finger protein 19B): weight 5.25
- SNAPC4: weight 1.22
- RRAD: weight 2.93
- SERPINB8: weight 2.49
- PLAUR (plasminogen activator, urokinase receptor): weight 4.87
- CCL5 (C-C motif chemokine ligand 5): weight 12.22
- B3GNT5: weight 2.70
- SIX5: weight 1.02
- FADS3: weight 3.25
- NFE2L3: weight 3.45
- PGLYRP4: weight 1.31
- FKBP2: weight 1.60
- CTSC: weight 3.20
- SLC9A8: weight 1.86
- LAMB3: weight 4.67
- STX11: weight 3.36
- HINT3: weight 2.68
- CDKN2B: weight 2.56
- HIVEP1: weight 2.78
- FILIP1L: weight 3.07
- LGALSL: weight 2.72
- RND3: weight 4.74
- C2CD4A: weight 3.44
- WNT5A: weight 3.40
- TAGLN2: weight 3.19
- PTAFR: weight 2.38
- GBP2: weight 6.58
- ITGAV (integrin subunit alpha V): weight 3.23
- TNFRSF10B: weight 2.50
- CX3CL1 (C-X3-C motif chemokine ligand 1): weight 3.22
- PIM3: weight 5.00
- STARD5: weight 2.78
- LACTB: weight 2.92
- WWC1: weight 1.77
- CLIP2: weight 2.67
- PI3: weight 3.36
- REL: weight 3.38
- HLA-B: weight 5.55
- HBEGF: weight 3.96
- CXCL11: weight 11.94
- NCOA7: weight 2.45
- ZC3H12C: weight 3.09
- SLCO3A1: weight 2.40
- MAFF: weight 6.74
- MEOX1: weight 1.81
- RAB24: weight 2.44
- KLF6: weight 3.78
- POU5F1B: weight 0.99
- NRCAM: weight 2.11
- SBNO2: weight 1.58
- IFIH1: weight 4.55
- ZBTB46: weight 1.04
- HRH1: weight 2.32
- ROBO1: weight 4.10
- TAPBPL: weight 2.58
- SIX6: weight 0.80
- PMAIP1: weight 7.38
- PPP1R18: weight 2.80
- ANO9: weight 2.35
- EMP3: weight 4.07
- RAB32: weight 2.08
- MICB: weight 3.24
- VPS37C: weight 0.98
- GBP1: weight 6.62
- ASS1 (argininosuccinate synthase 1): weight 5.99
- MT1M: weight 4.09
- EVA1B: weight 0.98
- SERPINB2 (serpin family B member 2): weight 8.39
- VEGFC: weight 3.86
- STEAP4: weight 3.17
- TLNRD1: weight 2.37
- IFNAR1: weight 1.48
- SLC39A14: weight 2.10
- GNA15: weight 1.85
- HLA-C: weight 3.99
- NUP153: weight 1.62
- DNER: weight 4.52
- RAB3IP: weight 1.22
- ADPRH: weight 1.18
- HCAR3: weight 8.05
- PDCD1LG2: weight 2.68
- TFPI2: weight 7.96
- CDYL: weight 1.37
- FGD6: weight 1.68
- TSLP: weight 3.23
- PGM3: weight 1.91
- PDZK1IP1: weight 3.51
- HCP5: weight 2.22
- SGPP2: weight 5.23
- CCDC24: weight 1.23
- CDV3 (CDV3 homolog): weight 1.91
- S100A9: weight 3.06
- TNIP3: weight 5.09
- KDM6B: weight 3.10
- MSANTD3 (Myb/SANT DNA binding domain containing 3): weight 2.65
- FMNL3: weight 2.64
- ALOX5AP: weight 2.85
- MYO1B (myosin IB): weight 1.81
- DNAJB9: weight 2.61
- PML (PML nuclear body scaffold): weight 1.95
- MARK1: weight 1.12
- DUSP3: weight 1.78
- ILK: weight 1.85
- ELF3: weight 3.37
- LAMC2: weight 3.58
- HIVEP2: weight 2.67
- ABCA5: weight 2.09
- PPP3CC: weight 0.97
- ZNF267: weight 2.79
- PLEKHF1: weight 1.87
- CXCL10: weight 20.47
- IL20: weight 1.72
- IL15RA: weight 3.93
- SPIDR: weight 1.14
- HDGF: weight 1.95
- ABR: weight 1.69
- G0S2: weight 7.51
- PSMB10: weight 3.97
- ITSN2: weight 1.02
- TRAF4: weight 1.62
- APLF: weight 1.22
- CSTB: weight 1.67
- SELENOK: weight 1.75
- LBP: weight 3.91
- CXCL16: weight 3.15
- LINC01465: weight 1.81
- FLT3LG: weight 1.52
- CDC42EP2: weight 1.99
- PGLYRP2: weight 0.96
- GRAMD2B: weight 2.60
- RIGI: weight 5.51
- SLC11A2 (solute carrier family 11 member 2): weight 1.78
- PCDH12: weight 0.77
- MTSS1: weight 1.36
- ETV6: weight 1.74
- FEZ1: weight 1.90
- CYTH1: weight 1.30
- ERN1: weight 2.02
- KLHL5: weight 1.66
- ROBO4: weight 1.54
- GSTO1: weight 2.17
- ERAP2: weight 2.08
- PIEZO1: weight 1.11
- CD34 (CD34 molecule): weight 0.80
- NUAK2 (NUAK family kinase 2): weight 10.31
- ENTPD7: weight 1.94
- CCDC102A: weight 1.44
- TRIM16: weight 4.09
- TAF13: weight 2.14
- LYN: weight 2.74
- IL4I1: weight 3.94
- SMURF2: weight 2.84
- ZNF140: weight 1.96
- PSMB8: weight 3.37
- ZC3H7B: weight 0.86
- GJD3: weight 0.71
- CD44: weight 2.64
- ACTL7B: weight 0.79
- PTPRK: weight 2.35
- SLAMF8: weight 2.62

Genes that fall when the pathway is active (102):
- NR2F2 (nuclear receptor subfamily 2 group F member 2): weight -3.39
- BMP4 (bone morphogenetic protein 4): weight -3.65
- ISL1 (ISL LIM homeobox 1): weight -2.47
- IRS1 (insulin receptor substrate 1): weight -3.38
- POLG2 (DNA polymerase gamma 2, accessory subunit): weight -2.29
- CAVIN2 (caveolae associated protein 2): weight -3.01
- PRAG1 (PEAK1 related, kinase-activating pseudokinase 1): weight -4.85
- CCDC8 (coiled-coil domain containing 8 subunit of 3M complex): weight -1.34
- THAP11 (THAP domain containing 11): weight -2.04
- THAP10 (THAP domain containing 10): weight -2.83
- PRICKLE1 (prickle planar cell polarity protein 1): weight -2.89
- MTARC1 (mitochondrial amidoxime reducing component 1): weight -3.21
- PNMA8A (PNMA family member 8A): weight -2.36
- DLEU1 (deleted in lymphocytic leukemia 1): weight -3.24
- FAM8A1 (family with sequence similarity 8 member A1): weight -2.79
- ZHX3 (zinc fingers and homeoboxes 3): weight -1.23
- PLA2G12A (phospholipase A2 group XIIA): weight -2.15
- CCDC51 (coiled-coil domain containing 51): weight -2.31
- PALMD (palmdelphin): weight -2.36
- MTERF2 (mitochondrial transcription termination factor 2): weight -2.42
- RHOBTB2 (Rho related BTB domain containing 2): weight -1.55
- ITM2A (integral membrane protein 2A): weight -2.22
- PPL (periplakin): weight -3.92
- PAK6 (p21 (RAC1) activated kinase 6): weight -1.95
- LUC7L3 (LUC7 like 3 pre-mRNA splicing factor): weight -1.49
- TP53AIP1 (tumor protein p53 regulated apoptosis inducing protein 1): weight -1.23
- ADAMTSL4 (ADAMTS like 4): weight -1.54
- AVPI1 (arginine vasopressin induced 1): weight -2.98
- CEBPA (CCAAT enhancer binding protein alpha): weight -3.05
- TEX2 (testis expressed 2): weight -2.33
- JADE1 (jade family PHD finger 1): weight -2.56
- CAPNS2 (calpain small subunit 2): weight -1.59
- CDKN2C (cyclin dependent kinase inhibitor 2C): weight -3.23
- FAT2 (FAT atypical cadherin 2): weight -1.86
- PPP2R5A (protein phosphatase 2 regulatory subunit B'alpha): weight -1.26
- PANK1 (pantothenate kinase 1): weight -3.59
- CTNNBIP1 (catenin beta interacting protein 1): weight -1.68
- AFG3L2 (AFG3 like matrix AAA peptidase subunit 2): weight -1.07
- SLC27A3 (solute carrier family 27 member 3): weight -2.29
- FBXO17 (F-box protein 17): weight -1.66
- L3MBTL3 (L3MBTL histone methyl-lysine binding protein 3): weight -2.13
- PTCD3 (pentatricopeptide repeat domain 3): weight -1.45
- DBT (dihydrolipoamide branched chain transacylase E2): weight -1.41
- B4GAT1 (beta-1,4-glucuronyltransferase 1): weight -1.46
- PEX19 (peroxisomal biogenesis factor 19): weight -1.31
- ALDH3A2 (aldehyde dehydrogenase 3 family member A2): weight -2.17
- ASIC1 (acid sensing ion channel subunit 1): weight -1.32
- NFATC3 (nuclear factor of activated T cells 3): weight -1.27
- GNAI1 (G protein subunit alpha i1): weight -2.12
- DIS3L (DIS3 like exosome 3'-5' exoribonuclease): weight -2.58
- GSTA4 (glutathione S-transferase alpha 4): weight -2.52
- MAPKAPK5-AS1 (MAPKAPK5 antisense RNA 1): weight -1.47
- PECR (peroxisomal trans-2-enoyl-CoA reductase): weight -1.43
- INTS8 (integrator complex subunit 8): weight -1.61
- SCP2 (sterol carrier protein 2): weight -2.20
- SOX12 (SRY-box transcription factor 12): weight -1.38
- ZBTB18 (zinc finger and BTB domain containing 18): weight -1.77
- NFIA (nuclear factor I A): weight -1.68
- ABHD10 (abhydrolase domain containing 10, depalmitoylase): weight -2.18
- ARHGEF26 (Rho guanine nucleotide exchange factor 26): weight -1.78
- UPK1B (uroplakin 1B): weight -1.21
- NDUFB5 (NADH:ubiquinone oxidoreductase subunit B5): weight -1.57
- BAG4 (BAG cochaperone 4): weight -1.53
- ORMDL1 (ORMDL sphingolipid biosynthesis regulator 1): weight -1.52
- HADH (hydroxyacyl-CoA dehydrogenase): weight -1.98
- FOXQ1 (forkhead box Q1): weight -4.01
- TOMM20 (translocase of outer mitochondrial membrane 20): weight -1.59
- ZNF589 (zinc finger protein 589): weight -1.10
- FAN1 (FANCD2 and FANCI associated nuclease 1): weight -0.89
- SSX2IP (SSX family member 2 interacting protein): weight -1.81
- ZHX1 (zinc fingers and homeoboxes 1): weight -2.25
- PTPN4 (protein tyrosine phosphatase non-receptor type 4): weight -1.28
- TXNDC16 (thioredoxin domain containing 16): weight -2.64
- KIAA1958 (KIAA1958): weight -1.54
- PDP2 (pyruvate dehydrogenase phosphatase catalytic subunit 2): weight -2.38
- GPD1L (glycerol-3-phosphate dehydrogenase 1 like): weight -3.44
- ZNF398 (zinc finger protein 398): weight -1.61
- FBXO9 (F-box protein 9): weight -1.23
- TTC28 (tetratricopeptide repeat domain 28): weight -1.28
- NDUFC1 (NADH:ubiquinone oxidoreductase subunit C1): weight -1.15
- PIK3C2B (phosphatidylinositol-4-phosphate 3-kinase catalytic subunit type 2 beta): weight -2.49
- CIDEA (cell death inducing DFFA like effector a): weight -1.26
- RWDD3 (RWD domain containing 3): weight -1.58
- UBR5 (ubiquitin protein ligase E3 component n-recognin 5): weight -1.63
- ADH7 (alcohol dehydrogenase 7 (class IV), mu or sigma polypeptide): weight -1.04
- PLEKHH1 (pleckstrin homology, MyTH4 and FERM domain containing H1): weight -2.01
- BTBD3 (BTB domain containing 3): weight -2.03
- XPA (XPA, DNA damage recognition and repair factor): weight -1.61
- ANKMY2 (ankyrin repeat and MYND domain containing 2): weight -1.98
- THYN1 (thymocyte nuclear protein 1): weight -1.96
- POMGNT2 (protein O-linked mannose N-acetylglucosaminyltransferase 2 (beta 1,4-)): weight -1.49
- FGF9 (fibroblast growth factor 9): weight -1.56
- NUDT6 (nudix hydrolase 6): weight -1.79
- RNF8 (ring finger protein 8): weight -0.71
- LGALS16 (galectin 16): weight -7.17
- HLTF (helicase like transcription factor): weight -2.42
- LRATD1 (LRAT domain containing 1): weight -1.25
- ALDH4A1 (aldehyde dehydrogenase 4 family member A1): weight -1.53
- NAA16 (N-alpha-acetyltransferase 16, NatA auxiliary subunit): weight -1.22
- SDHAF1 (succinate dehydrogenase complex assembly factor 1): weight -1.26
- SLC25A38 (solute carrier family 25 member 38): weight -1.38
- ANP32A (acidic nuclear phosphoprotein 32 family member A): weight -1.90
